Set: LJP005 MCF10A 24H-HG-5-113-01-3.33
Species: Homo sapiens
Database: Enrichr library LINCS L1000 Chem Pert
Set type: genes differentially expressed after treatment with a drug or compound
Resource: https://clue.io/

Up-regulated or higher (80):
ABCC3, ACADVL, ACTA2, AKR1C1, AKR1C3, ANXA4, ATF3, AZGP1, BASP1, BLVRB, BTG2, CA12, CCDC92, CDKN1A, CES1, CFLAR, CRYAB, DDB2, DNAJC6, DUSP1, DUSP22, EEF1A2, FOS, GALC, GATA3,
GDF15, GJA1, GLRX, H2AC6, H2BC12, HERC6, HPGD, IER5, IFI44L, IFI6, IFIT1, IGKC, IGL, INHBB, IRF9, ISG15, ISG20, JCHAIN, KRT19, KRT8, LBH, LDOC1, LGALS1, MAGED2, MDK,
MMP11, MMP7, NR4A2, NRCAM, OAS1, OPTN, P4HTM, PCCB, PNMA2, POSTN, PRAF2, PRUNE2, RAB27A, RAMP1, RGS2, RPS27L, SLC67A1, SNAP25, SULF1, SYT1, TCIM, TFF1, TMEM50A, TRIM22, TSC22D3,
TTC39A, UCHL1, XAF1, YPEL5, ZMAT3

Down-regulated or lower (36):
ABCE1, ADRB2, ANXA3, ATP1B1, BCAT1, CDC25A, CEACAM6, CENPU, COLEC11, CPD, CXCL8, DDX21, DLK1, DPT, EIF5, ENO1, FBXO21, FCN1, GINS2, GSPT1, H4C3, HCAR3, LAPTM4B, LTF, MAP7,
MMP12, NUDT21, PDXK, PHACTR2, POLE2, RFC2, SMAD1, SOBP, SYNCRIP, TGFBI, USP1
